Organism: Homo sapiens
Source: Enrichr library LINCS L1000 Chem Pert
Set type: genes differentially expressed after treatment with a drug or compound
Resource: https://clue.io/

Up-regulated or higher (53):
AKR1C1, AKR1C2, AQP3, BTG3, CAV2, CEBPA, CLCA2, COL3A1, CRYAB, CSRP2, CYP4B1, DCN, DNAJB2, DSC3, DUSP1, EMP2, EXPH5, FGFR3, GJA1, GLUL, GNPTAB, GPC1, GPX3, H1-2, H2BC12,
HOXC6, HSPB8, ID1, ID2, JUP, KLK5, KRT7, MATN2, MYCL, NMU, NSG1, NUPR1, PAPSS2, QPRT, RARRES1, RPL27A, RPS11, RRM1, S100A8, S100A9, SLCO3A1, SLPI, SMARCA2, TCF4, TMT1A,
TNFSF10, TSC22D3, VAV3

Down-regulated or lower (90):
- ADAM28 (ADAM metallopeptidase domain 28)
- AIM2 (absent in melanoma 2)
- ALDH1A3 (aldehyde dehydrogenase 1 family member A3)
- APOA2 (apolipoprotein A2)
- AREG (amphiregulin)
- ARHGEF2 (Rho/Rac guanine nucleotide exchange factor 2)
- ARPP19 (cAMP regulated phosphoprotein 19)
- CARD10 (caspase recruitment domain family member 10)
- CCND1 (cyclin D1)
- CSNK1E (casein kinase 1 epsilon)
- CST1 (cystatin SN)
- CX3CR1 (C-X3-C motif chemokine receptor 1)
- CXCL8 (C-X-C motif chemokine ligand 8)
- DCLK1 (doublecortin like kinase 1)
- DUSP2 (dual specificity phosphatase 2)
- DUSP4 (dual specificity phosphatase 4)
- DUSP5 (dual specificity phosphatase 5)
- DUSP6 (dual specificity phosphatase 6)
- EFHD2 (EF-hand domain family member D2)
- EGR1 (early growth response 1)
- EGR3 (early growth response 3)
- EMP1 (epithelial membrane protein 1)
- ENO2 (enolase 2)
- EPHA2 (EPH receptor A2)
- EREG (epiregulin)
- F2RL1 (F2R like trypsin receptor 1)
- F3 (coagulation factor III, tissue factor)
- FHL2 (four and a half LIM domains 2)
- FOSL1 (FOS like 1, AP-1 transcription factor subunit)
- GNG11 (G protein subunit gamma 11)
- HBEGF (heparin binding EGF like growth factor)
- HK2 (hexokinase 2)
- HMGA2 (high mobility group AT-hook 2)
- HTR2B (5-hydroxytryptamine receptor 2B)
- IER3 (immediate early response 3)
- IGF2BP3 (insulin like growth factor 2 mRNA binding protein 3)
- IL4R (interleukin 4 receptor)
- ISG20 (interferon stimulated exonuclease gene 20)
- ITGA6 (integrin subunit alpha 6)
- ITPKB (inositol-trisphosphate 3-kinase B)
- JADE2 (jade family PHD finger 2)
- KRT18 (keratin 18)
- LDLR (low density lipoprotein receptor)
- LIF (LIF interleukin 6 family cytokine)
- LOC100505650
- LRIG1 (leucine rich repeats and immunoglobulin like domains 1)
- LTF (lactotransferrin)
- MAFF (MAF bZIP transcription factor F)
- MCL1 (MCL1 apoptosis regulator, BCL2 family member)
- MCTP1 (multiple C2 and transmembrane domain containing 1)
- MMD (monocyte to macrophage differentiation associated)
- MUC5B (mucin 5B, oligomeric mucus/gel-forming)
- MYC (MYC proto-oncogene, bHLH transcription factor)
- NAV3 (neuron navigator 3)
- NET1 (neuroepithelial cell transforming 1)
- NID1 (nidogen 1)
- NT5E (5'-nucleotidase ecto)
- PHLDA1 (pleckstrin homology like domain family A member 1)
- PHLDA2 (pleckstrin homology like domain family A member 2)
- PLAT (plasminogen activator, tissue type)
- PLAUR (plasminogen activator, urokinase receptor)
- PNMA2 (PNMA family member 2)
- PODXL (podocalyxin like)
- RNF128 (ring finger protein 128)
- RPIA (ribose 5-phosphate isomerase A)
- RRS1 (regulator of ribosome synthesis 1)
- SATB1 (SATB homeobox 1)
- SELE (selectin E)
- SFRP1 (secreted frizzled related protein 1)
- SLC20A1 (solute carrier family 20 member 1)
- SLC35G2 (solute carrier family 35 member G2)
- SLC6A8 (solute carrier family 6 member 8)
- SMAD3 (SMAD family member 3)
- SOX9 (SRY-box transcription factor 9)
- SPAG4 (sperm associated antigen 4)
- SPRY2 (sprouty RTK signaling antagonist 2)
- SPRY4 (sprouty RTK signaling antagonist 4)
- STX1A (syntaxin 1A)
- SYNJ2 (synaptojanin 2)
- TFF1 (trefoil factor 1)
- TFF3 (trefoil factor 3)
- TFPI2 (tissue factor pathway inhibitor 2)
- TGFBR2 (transforming growth factor beta receptor 2)
- TM4SF1 (transmembrane 4 L six family member 1)
- TMEM158 (transmembrane protein 158)
- TNC (tenascin C)
- TPM2 (tropomyosin 2)
- TRIB2 (tribbles pseudokinase 2)
- UPP1 (uridine phosphorylase 1)
- ZFP36L1 (ZFP36 like 1 zinc finger CCCH-type)

Gene set: LJP005 MCF10A 3H-trametinib-0.37
